Organism: Homo sapiens
Source: CM4AI KOLF21J CRISPRi Gene Perturbation Atlas, Harmonizome

Up-regulated genes (228):
ZNF208, RTL9, FXYD3, GPRC5A, TMEM126A, SULT1E1, NARS2, PGR, ALAS2, DND1, RAPGEF1, OR51B5, HRG, LOC124904411, ITCH, C6, DOK1, SPR, CBX8, RUFY4, ENPP6, PTGFR, NPIPA9, ABCE1, CWH43,
KIF2B, MYLK2, C18orf63, SPMIP10, MEIG1, RSPH10B2, FAM25G, HOXC4, POLR2J2, CNGB1, SPINK14, TSBP1, CA8, CD8B, ACER1, TSGA13, AMIGO3, SPAG4, CFAP107, CATSPERZ, MT1H, SDCBP2, REM2, SPATA31C1, SLC7A4,
SEL1L2, S100A12, DRC1, SPINK13, COL19A1, PLIN1, PCDHA2, CTRB1, ANKRD55, ACTR3C, DEFB107B, PDYN, BRCA1, GPR50, ZNF285, ACVRL1, ZGLP1, ZNF831, C2orf78, ISM2, CIB4, PRSS51, COL9A2, F7, HES7,
ZNF98, TPK1, RABEP2, NACC2, PJA2, C20orf144, FAIM2, VASP, UGGT2, NLRP3, EDN1, DOK7, ELOVL3, FAM241A, LAMA4, PEAR1, STRC, GBA3, TDRD1, DNAH8, SIGLEC11, GBX1, TNS1, HIC1, CFAP276,
DUSP8, CLPTM1L, RERGL, TACC3, PRR15L, SDR16C5, SSTR1, TMEM215, DCAF4L1, SRGN, MTIF3, DNAH12, NBPF20, ERAS, CLEC5A, H3C13, GC, NUP37, C5orf46, PATE4, GPRC5D, USP50, GATA5, DSPP, OR2B6,
MRGPRX3, IL1R1, F2RL3, CLEC12A, KIF4B, MTTP, CLDN9, THSD8, BCL2L15, OR8D4, FOXA2, APOC3, TEX52, DLK2, MT1B, SLC26A4, IL23A, FBP2, TAS2R5, DMP1, OR14A2, ST6GALNAC2, TAF9B, TMEM185B, ADTRP,
CSAG3, FBXO40, BMP5, SCG5, BABAM1, PCDHAC2, GAREM1, SH2D6, TNIP3, GNGT2, P2RY12, TRIM72, SPNS2, LPAR5, GLRA3, PDE7B, CSF1R, TMEM207, TRPC7, FIMP1, ADRA1B, ANKRD53, CPLX1, TMEM119, C1orf232,
DOCK5, TMPRSS7, CRIP1, MR1, MAT1A, DIP2C, KIF3B, DNASE2B, FAM9B, GGT5, H3-5, ZNF239, CCDC154, LRRC46, OR10AG1, CATIP, SPATS1, DDX56, NLRP10, IRX1, GLOD4, EXOC3L1, RASAL3, SNIP1, LCNL1,
NFE2, CAGE1, LHPP, PAX7, SLC23A3, MIA, SPATA4, KL, HBG2, SLC52A1, DOCK3, PLET1, CHRND, MPPED1, SLC26A1, SLC22A6, TM4SF20, NECTIN4, CYTH4, LGI1, TTLL5, MS4A14, RASD2, POTEI, PTPN22,
SNRNP35, GTSF1, RAB5C

Silenced gene: EPB41L5
